# AA-66-PC55_10uM

Organism: Homo sapiens
Source: Harmonizome dataset NIBR DRUG-seq U2OS MoA Box Gene Expression Profiles
Set type: drug perturbation
Association: gene-drug perturbation associations by differential expression of gene following drug perturbation
Measurement: gene expression by RNA-seq

Dose=10uM, 9-Azapaullone, CDK9/Cyclin T1 Inhibitors;Glycogen Synthase Kinase 3 (GSK-3) Inhibitors targeting CCNT1, CDK9, GSK3A (Novartis, 54582100)

Increased expression (11):
KISS1, TGM2, HRNR, ATP6V0B, SAA2, ARPC1B, RPL31, TM4SF1, INSL4, HSPA2, NNMT

Decreased expression (19):
TMSB4X, DHRS2, TPM1, ID1, HSPB1, SH3BP5, UBE2C, PMF1-BGLAP, MARCKSL1, PDLIM1, AP1M2, COL1A1, OLFML3, TUBB, CCDC80, TPI1, TEX10, PLIN3, URGCP-MRPS24

Link: https://pubchem.ncbi.nlm.nih.gov/compound/54582100
